Organism: Homo sapiens
Source: Enrichr library LINCS L1000 CRISPR KO Consensus Sigs
Set type: genes differentially expressed after knockdown, knockout, mutation or overexpression of the named gene
Resource: https://maayanlab.cloud/sigcom-lincs/#/Download

Up-regulated or higher (246):
A2M, ABCG1, ABHD6, ACD, ACTA1, ACTC1, ADCY1, ADCY9, ADGRF5, ADIRF, ADO, AMIGO2, AMOTL2, ANOS1, ARG2, ARHGAP29, ARMCX2, ARNT2, BANK1, BCAM, BGN, BMP2, BPIFA1, C1QA, C1QB,
CACNA2D2, CALCRL, CAV1, CAV2, CBS, CCDC92, CCN2, CCND2, CCNF, CD40, CDC7, CDCA4, CDK13, CEBPA, CELSR2, CENPE, CEP55, CES1, CHP1, CHRDL1, CISH, CIT, CITED2, CKM, CLSTN2,
COL4A3, COQ2, CPE, CREB3L2, CTNNAL1, CTNND1, CTSZ, CUX2, CXCL9, CYP26A1, CYP2A6, CYP4B1, DCAF10, DDAH1, DLGAP5, DLK1, DUSP3, DUSP7, EFHD1, EHD3, EIF4G1, EIF4G3, ELN, ENC1, ENO3,
ERBB4, ESYT1, EZR, FBP1, FBXO21, FCGR2B, FCN3, FEN1, FLT1, FOXM1, FOXN3, FRZB, FXYD6, GABBR2, GLS2, GOLGA8A, GPX3, GSN, HACD3, HAUS3, HELLS, HGSNAT, HHEX, HIC2, HK2,
HMGB1, HMGB3, HNRNPA0, HNRNPA2B1, HSPB8, HYOU1, ID1, IFT81, IGF1, IGF2BP3, IGFBP4, IKZF1, INSR, IRAK1, IRS1, JADE1, JCHAIN, KANK2, KAZN, KCNK3, KIF11, KIF18B, KIF20A, KRT17, KRT18,
KRT19, LAMP5, LDB2, LDOC1, LIMCH1, LMNB2, LMO3, LPCAT1, LSM5, LTBP2, LYPLA1, MAF, MAPKAPK5, MBNL1, MBOAT7, MED13L, MEF2C, MICAL2, MMP2, MYBL1, MYBPC1, MYH11, MYL1, MYL2, NBEA,
NCAPD3, NDC80, NDNF, NEFH, NELL2, NETO2, NFAT5, NFATC3, NKX3-1, NLRP2, NXN, OLFM1, OLFML2A, ORC6, P3H2, PAFAH1B1, PBX1, PBX3, PCDH17, PCSK6, PDE2A, PDE4D, PDLIM5, PGRMC2, PLD3,
PLXNA1, PMM2, PPP1R3C, PRELP, PRKCI, PRKDC, PSMD5, RAB8A, RAMP3, RAPGEF5, RASIP1, RB1, RBL2, RBM6, RBPJ, RDX, RFC5, RGS13, RHOBTB3, RTN2, RXRA, SCUBE2, SDC4, SEMA6A, SFRP1,
SFTPD, SH3BGRL, SIK1, SLC24A3, SLC29A1, SLC38A1, SLC6A8, SLC7A8, SLCO3A1, SLCO4A1, SPIN1, SPINT2, ST6GAL1, STAB1, STAR, SUB1, SUSD4, TBC1D9, TBX3, TCF4, TCF7L1, TENT4A, TGFB1, TGM2, THBD,
TMEM45A, TMSB15A, TNNC1, TNNI2, TNNT1, TNS1, TNS3, TOP2A, TSEN2, TSPAN13, TTN, TYROBP, VEGFA, VIPR1, VWF, WWC2, ZBTB38, ZCCHC2, ZNF217, ZNF532, ZWINT

Down-regulated or lower (247):
A1CF ABCB1 ACE2 ACSL5 ACTB ADA ADAM28 ADAMTS1 ADD3 ADH1C ADH5 ADM AGT AKR1B10 AKR1C3 ALDH3A1 ALDOB ALOX5AP ANXA11 AOC1 AREG ARG1 ARPP19 ASRGL1 ATF3
ATP5PD ATP6V0E2 B2M BAALC BAG3 BAMBI BATF3 BBOX1 BCL2A1 BIN1 BPHL BTN3A3 C1QTNF3 C5AR1 CA12 CASP7 CCL20 CCNG1 CCR7 CD52 CD58 CD59 CDKN1A CEACAM1 CEACAM5
CEMIP CFB CFI CHAC1 CHI3L1 CHL1 CLDN10 CLNS1A CLTB CNR1 COCH COG2 COL9A3 COX4I1 COX5B COX6B1 CPVL CRYL1 CSTA CXCL14 CXCL2 CXCL3 CXCL5 CXCL8 CYFIP2
CYP1B1 DCN DDIT4 DHDDS DNAJC12 DRC9 DSP DUSP2 ECI2 EHF EMX2 EYA2 F12 F2RL1 FAM117A FAM171A1 FCGBP FGF1 FKBP11 GABRP GATM GCA GCH1 GDF15 GLRX
GMDS GNAS GOLT1B GPM6B GPR137B GYPC HBD HEY1 HIGD2A HLA-B HLA-DRB1 HMOX1 HOXB2 HSD11B2 HSPA1A HSPA2 HSPB1 IFI27 IFI35 IFI44 IFI44L IFI6 IFIH1 IFIT1 IFITM2
IFITM3 IGFBP2 ISG20 ITGB4 KCTD12 KDELR3 KLK7 KRT5 KRT6A KRT6B KYNU LCN2 LGALS4 LGR5 LPIN1 LPL LRRC17 LTF LY6D LYRM4 MAL MEOX2 MFAP5 MGAM MIA
MME MREG MSX1 MVP MYB NEBL NMI NQO1 NSA2 OGDHL OLFM4 OSBPL9 PCK1 PCSK1N PDZK1IP1 PERP PHLDA2 PI3 PLBD1 PLEKHB1 PMP2 POLR1D PPA1 PRAME PRKCA
PRR7 PRUNE2 PSMB8 PSMB9 PTX3 RBP4 RCAN1 RCN1 REG1A REG3A RGS10 RHOC ROBO1 RPL14 RPL36 RPS4Y1 RPS5 RUBCNL S100A10 S100A14 S100A7 S100A8 S100A9 S100B SAT1
SCG2 SCGB2A1 SCML1 SELENOP SELL SERPINB1 SERPINB2 SLA SLC15A2 SLC1A1 SLC4A1 SLC4A4 SLC5A6 SLC67A1 SLC7A11 SNCA SOX9 SPINK1 SPON1 SPRR1B SPRR2B SRPX SST STEAP1 TAC1
TCL1A TCN1 TFF1 TIMP4 TM4SF1 TMED9 TNFAIP3 TNFAIP6 TNFRSF11B TOM1L1 TP53I3 TSPAN8 TUBB2A TUBB2B TYRP1 UBE2L6 UCHL1 UGT2B28 USP18 WASHC4 WIPI1 ZIC1

Gene set: AQP1
